# Amitraz-75 mg/kg in CMC-Rat-Liver-5d

Organism: Rattus norvegicus
Source: Enrichr library DrugMatrix
Set type: genes differentially expressed in rat or human cells and tissues after a compound
Resource: https://ntp.niehs.nih.gov/drugmatrix/

Up-regulated or higher (282):
Abcc3, Abhd17c, Acaa1b, Acly, Acsl4, Acsm2, Acss2, Adamts1, Adh1c, Adh7, Adi1, Adss2, Afg3l2, Agl, Ak3, Akr1a1, Akr1c14, Akr1d1, Akr7a3, Alcam, Aldh3a2, Aldh6a1, Ammecr1l, Aox1, Apcs,
Apoa2, Apoc1, Arf4, Asgr2, Tat, Atp1b1, Atp5f1c, Atp5mc1, Atp5mc2, Atp5mc3, Atp6v1a, Azgp1, Baat, Bet1, Bkgd, C1qbp, C4bpa, C4bpb, Ccdc47, Cd14, Cd36, Cdh1, Cept1, CES5, Cfi,
Chordc1, Cnn3, Copa, Copb2, Copz1, Cp, Cpeb4, Creg1, Creld2, Csde1, Cyb5a, Cyp1a1, Cyp1a2, Cyp2c22, Cyp2c6, Cyp2e1, Cyp3a23-3a1, Cyp4f6, Cyp51, Cyp7a1, Ddx27, Dhrs1, Dnaja2, Uox, Dpyd,
Dsp, Dynll1, Ebp, Echdc1, Echs1, Eef1b2, Eif2s1, Eif4a1, Eif4g2, Ephx1, Erlin1, Esd, Fads1, Fasn, Fbxo7, Fbxo9, Fdft1, Fgf2, Fgfr2, Fh, Fmo5, Fndc3a, Ftcd, Gc, Gck,
Gclc, Gda, Gemin6, Glyatl2, Gsta2, Gstm1, Gsta3, Gstp1, Gstt3, Haao, Hacd2, Hbs1l, Hhex, HIAT1, Hibadh, Hmga2, Hmgcr, Hmgcs1, Hmgn1, Hmox1, Hnrnpk, Hp, Hpn, Hprt1, Hrg, Hspa5,
Hspa8, Hspb8, Hspe1, Idi1, Il1rap, Il33, Inpp5b, Ipo7, Jpt2, Klkb1, Kmo, Kti12, Larp7, LOC120102456, LOC682398, Lss, Lurap1l, Lyplal1, Mal2, Manba, Mat1a, Me1, Mif, Mrfap1, Msmo1,
Mtarc2, Mvd, Mvk, Napa, Ndufb11, Nedd4, Net1, Nfe2l2, Nipsnap1, Nop9, Nqo1, Nr1h4, Nsdhl, Nsun2, Nudt4, Nupr1, Ola1, Otc, Pah, Pbld1, Pcbp1, Pdia5, Pdlim1, Pgam1, Pgrmc1,
Pigr, Pitpnb, Plpbp, Plpp5, Pmvk, Pon1, Ppa1, Ppm1a, Ppp4r3a, Prdx1, Prkar2a, Prkd3, Prlr, Prodh2, Psma1, Psme4, Ptgis, Pts, Rab11a, Rab29, Rack1, Rad23b, Rbm10, Rdh11, RGD1564906,
RGD1565157, Rheb, Rhot1, Rnd2, Rnf5, Rpl10, Rpl23, Rpl39, Rpl6, Rps11, Rps20, Rps3a, Rps6, Rpsa, Sc5d, Sccpdh, Sec11a, Sec23b, Secisbp2l, Selenbp1, Selenof, Serp1, Serpina10, Serpind1, Sft2d2,
Slc10a1, Slc22a1, Slc2a2, Slc38a2, Slc40a1, Snrnp25, Snw1, Sod2, Spcs3, Sptbn1, Srd5a1, Srm, Srsf11, Ssr1, Stap2, Stat2, Stat3, Stbd1, Sub1, Sult2a1, Dst, Tardbp, Tcp1, Tent2, Tfg,
Tfrc, Tm4sf4, Tmem176a, Tmpo, Top1, Tpsb2, Tpt1, Trappc13, Trim27, Tsku, Tspan12, Tst, Txn1, Ube2f, Ube2j2, Ubl3, Ubqln1, Ufsp2, Ugdh, Ugp2, UGT1A6, Ugt2b15, Upb1, Usp14, Usp3,
Usp33, Usp38, Vegfa, Vkorc1, Yme1l1, Zfp36l1

Down-regulated or lower (318):
Ldhal1, Cdc42, Atf3, Timm13, Chpt1, Abhd8, Pmpca, Dmgdh, Acsl1, Rps10, Btg2, Enpp2, Pccb, Tbca, Slpi, Atp5mf, Tacr1, Fcgrt, Insig2, Gamt, Cxcl9, Mgst1, Stmn1, Nptxr, Slc22a18,
Acadvl, Ndufa5, Chkb, Icam1, Cdh17, Plbd2, Ghdc, Dab2ip, Herpud1, C3, Lamp2, Psma6, Fbp1, Eif2b4, Asic3, Stard10, Fcna, Col18a1, Ube2b, LOC120101643, Cbs, Echdc2, Mgat4b, Acp2, Slc25a10,
Kynu, Sparc, Cmbl, Ces1c, Bmp1, Dexi, Hsd17b10, Asgr1, Ctsc, Smad5, Lipc, Urah, Uqcc2, Shmt2, Fahd2a, Gk, Tsc22d1, Tmed9, Arap1, Cpq, C1s, Furin, Isca2, Slc25a25, Pttg1ip,
Rarres2, Inhbe, Hmgb2, Sigmar1, Rpl35a, RT1-Da, Naxd, Csrp1, Cisd1, SULT1C1, C13h1orf115, C5h1orf50, Sdf4, Dio1, Fabp1, Ndufa3, Sts, Kcna2, Hadh, Amacr, Ndufb10, Egfr, Cth, C1qc, Oaf,
Rnase4, Stac3, Smpd1, Acadl, Pabir1, Mpp1, Suclg1, Txndc15, Ehhadh, G6pc1, LOC302085, Cdo1, Alb, Urod, Rdh16, Adora3, Pgap6, Mtarc1, Itih3, Bsg, Sirt5, Scp2, Nlgn2, Pfdn5, Prph,
Abat, Psmb9, Jchain, Mrpl9, Gadd45gip1, Rps17, Dnajc15, Tob2, Glod5, Arf5, Pemt, Cavin3, Acadm, Cuta, Churc1, Acox1, Dhrs3, Carhsp1, Fabp7, Pecr, P4hb, Pnp, Apoa1, Rnls, Slc22a7,
Osgin1, Phlda3, Litaf, Eef2, Tmem256, Stt3b, Mst1, Popdc2, Ccl6, Snrpel1, Plg, Fbxw5, Cyp3a18, Nrep, Mrpl15, Emc10, Smpdl3a, Fetub, Tyrobp, Mrpl27, Ctsd, Cisd3, Ran, Prdx2, Os9,
Pck1, Psma2, Tln2, Tmem14c, Bri3, Abhd2, Tuba1b, Mxd4, Slc46a1, Alad, Rpl32, Luc7l2, Eci3, Adtrp, Serpina3n, Ahcy, Sult1a1, Lrp1, Havcr1, Cnppd1, Cdc50a, Nr1h3, Msrb1, Tmbim6, Pgk1,
Abcb11, Rnf10, Mpst, C9, Mrpl16, Smim14, Psmb7, Tmem254, Gys2, Tgoln2, Hacl1, Acaa2, Hadhb, Atp5f1d, LOC685548, Orm1, Tspan31, Apoe, RGD1561181, Cd302, C1qb, Retsat, Cyp2f4, Comt, Map2k5,
Canx, Apoa5, Use1, Spp2, Cox7b, Acads, Gckr, Mrps5, H1f0, Ppdpf, Sdc2, Perp, Pc, Atp5f1a, Fth1, Ldha, Mgmt, Ctss, Uqcrh, Psmb4, Creld1, Mbl1, Rps19, Capn15, Rdh7,
Rbis, Tmem150a, Ndufs2, Timm10, Masp2, Cops9, Cela1, Ndufb8, Ca3, Ethe1, Ei24, Papss2, Abcc6, Gnmt, Slc66a2, Crym, Tmem50a, Acat1, Prdx4, Ssna1, Gbe1, Macroh2a1, Tubb5, Alas2, Tagln2,
Pgrmc2, Rbp1, Hao2, Mpc1, Vtn, Agt, Ndufb7, Yipf1, Slc37a4, Clec4f, Etfb, Cyp3a9, Tmem135, Cfl1, Cd74, Dus1l, Serpina3m, Sult1e1, Gjb1, Pyroxd2, Grn, Serpina3c, Cyp2a2, Crem, Rnaset2,
C1qa, Cyp2c11, Cpt1a, Depp1, Cdk1, HSD3B, Csad, Crot, Vps51, Myh9, Acox2, Pklr, As3mt, Dcxr, Cpn1, Serpini2, Hsd3b7, Anpep
